Organism: Homo sapiens
Source: Enrichr library LINCS L1000 Chem Pert
Set type: genes differentially expressed after treatment with a drug or compound
Resource: https://clue.io/

Up-regulated or higher (49):
ADCY2, ADCY9, ADH5, ADRA1A, AKT1, APMAP, ARHGAP25, ARID5A, B9D2, BAX, C2CD5, CBLL1, CCL25, CD55, CDC14A, CDC14B, CDHR1, CDKN2D, CEP72, COL4A3, COL8A2, CPA4, CRLF2, CYP2W1, DCAF10,
DNAH9, DRD2, DYNC2LI1, ENPP1, EPOR, ERLIN1, FBXO9, GRID2, GUSBP11, HLA-DRA, HSD17B11, JUN, MAIP1, PPARG, PTPRC, RBM15B, RRP8, SKIC2, SNCA, STX1A, STXBP2, THAP11, TMEM230, TRIM13

Down-regulated or lower (10):
- ADAM17 (ADAM metallopeptidase domain 17)
- PRR5 (proline rich 5)
- CAPNS1 (calpain small subunit 1)
- P4HA2 (prolyl 4-hydroxylase subunit alpha 2)
- EDEM1 (ER degradation enhancing alpha-mannosidase like protein 1)
- TGFBR2 (transforming growth factor beta receptor 2)
- ARL1 (ARF like GTPase 1)
- SNHG20 (small nucleolar RNA host gene 20)
- EED (embryonic ectoderm development)
- TFDP1 (transcription factor Dp-1)

Set: CPC007 VCAP 24H-BRD-K83213280-10.0
